# Fenofibrate-43 mg/kg in Corn Oil-Rat-Liver-1d

Organism: Rattus norvegicus
Source: Enrichr library DrugMatrix
Set type: genes differentially expressed in rat or human cells and tissues after a compound
Resource: https://ntp.niehs.nih.gov/drugmatrix/

Up-regulated or higher (299):
Mrps25, Xylb, Swi5, Rps6, Cpq, Fndc3a, Mrpl9, Stradb, Rpl18, Pfkfb1, Yipf5, Timm13, Dph3, Pdia3, Tmt1a, Ubl4a, Tspan12, Plg, Adi1, C13h1orf115, Gamt, Atp6v1c1, Rps11, Guk1, Cela1,
Alb, Crym, Npm1, Mtarc1, Ctsd, Txn1, Slc16a1, Slc2a2, Mrpl16, Sephs2, Mrps16, Cstb, Mbl1, Nudt21, Btf3, Acp2, Slc25a10, Suclg1, Parl, Atp5pb, Lage3, Mrps9, Nipsnap3a, Acat1, Prdx2,
Fads1, Vps29, Mgmt, Lamtor2, Immt, Atp5mc3, Aifm1, Crot, Cd1d1, Hexa, Adh4, Cdc42, Acsl1, Herpud1, Nedd8, Cib2, Cope, Pon1, C5h1orf50, Fads2, Hadhb, Churc1, Rps20, Id3, Hacl1,
Gtf2b, Hoga1, Proc, Mpc1, SULT1C1, Fah, Coq3, Eif4ebp1, Hadh, Ndufa10l1, Arl1, Uqcrc2, Anapc5, Ndufa5, Otud4, Scp2, Ugdh, Atp5po, Pmpca, Shmt2, Retsat, Gnmt, Slc25a33, Glyatl2, Acsl4,
Timm23, Mterf4, Gys2, Ccs, UGT1A6, Gjd2, Adtrp, Dctpp1, Bzw1, Pnrc2, Pnpla2, Nme1, Ncln, Sult1e1, Ndufs7, Aif1, Acads, Mtch2, Med25, Cycs, Acox1, Pemt, Rpl10a, Jade1, Selenop,
Psmb10, Higd2a, Ca3, Selenof, Fcgrt, Ldhal1, Slc27a2, Ppp1ca, Aadac, Slc10a1, Cyp17a1, Acadl, Ndufb10, Scrn2, Clu, Hmgn1, Hacd2, Hspe1, Lrp11, Rnf181, Sc5d, Mrps24, Rps10, Aldh3a2, Alad,
Tmem14c, Tarbp2, Polr2i, Acadvl, Micos10, Akr1d1, Acaa1b, C5l1, Rdh16, Mcrip2, Pnp, Tmem176a, Rps19, Naxe, Dhrs7, Amacr, Nudt7, Rrp7a, Ndufb8, Hpn, Tnfrsf9, Samm50, C5h1orf210, Lhpp, Fmc1,
Vps25, Dram2, Ehhadh, Arf5, Rpl6, Ptgr1, Haao, Idh3g, Slc38a3, Coq7, Gadd45a, Cyp2e1, Apoc1, Gdi2, Trappc1, Ndufa3, Fabp1, Rnls, Hsd3b7, Tmem218, Mrfap1, Snw1, Gadd45gip1, Csde1, Tbca,
Enpp2, Sec11a, Pdk4, Spcs3, Bri3, Tmem126a, Vdac2, Thnsl2, Cox5a, Dpys, Kynu, Mrpl53, Decr1, Psmd6, Mrpl43, Slc22a7, Tcea3, Sod1, Rack1, Bsg, Babam2, Tmem205, Acadm, Cpt1a, Ccl6,
Dcxr, Cib1, Bud31, Dnajc15, Atp5f1d, Cops6, Mrpl17, Chkb, Mpst, Ephx2, Akap1, Gsta2, Pex11a, Urod, Bcas2, Gc, Iah1, Grpel1, Abcd3, Smim8, Ube2b, Nipsnap1, Yipf1, Col18a1, Psmb7,
Mgst1, Ssna1, Lias, Prdx4, Hcfc1r1, Plau, Kcna2, Vnn1, Cebpa, Nfe2l2, Uqcc2, Hddc3, Stap2, Fabp7, Hnrnpa1, Aig1, Msrb1, Ndufb11, Atp5mc2, Rnf128, Cr1l, Mrps7, Got2, Plekhb1, Polr2g,
Fkbp1a, Psma4, Acaa2, Psme2, Mrpl30, Cyp2a2, Gemin6, G0s2, Pgrmc2, Lrpap1, C9, Echs1, Ttc1, LOC679725, Cox14, Ubxn6, Tfam, Cox7a2l, Cpt2, Ddc, Slc25a20, Txnip, Nupr1, Anpep

Down-regulated or lower (301):
Kmo, Hao2, Pkdcc, Plaat3, Agt, Atp5f1a, Rad23b, Isca2, Pacc1, Pccb, Pck1, Pth2r, Rpl23, Acss2, Rpl35a, Stac3, Tst, Prodh1, Tspan31, Bmal1, Ndfip1, Apoe, Hp, Acp3, Tnf,
Glod5, Ran, Gclc, Dgat2, Pnrc1, Popdc2, Mgat4b, C18h18orf32, Tmed9, Sparc, Rheb, Ppp4r3a, Serpind1, Fth1, Papss2, Serpina3n, Pcbp1, Rcl1, Cmbl, Apoa2, Etfb, Cyp7a1, Dstn, Cd74, Ang,
Fbp1, Cyp4f6, Mogs, Adra2b, Clta, Sub1, Ppp2ca, Uqcrh, Aspg, Egfr, Agpat2, Nrbp2, Rps17, LOC302085, Sult2a1, Zc3h15-ps3, Phb2, Stt3b, C1qa, Cyb5a, Eci3, Aox1, Atp5mf, Atp6ap2, Pah,
Tmem254, Ebp, HSD3B, Hmgcr, Uso1, Sdf2l1, Azgp1, Sumo3, Notch2, Phlda3, Cdo1, Sult1a1, Abcc6, Diaph1, Rarres2, Rbm8a, Lypla1, Timm8a1, Psmb3, Akr1c14, LOC120102456, Ephx1, Hmga2, Adora3, Lipc,
Peli1, Pts, Sdc2, Amfr, Baat, Sert1, Vtn, Sdhb, Icam1, Cdc50a, Mif, Ugp2, Wbp1l, Bach1, Klkb1, Sptbn1, Psme4, Dpyd, Gbe1, Akr1a1, Rps3a, Rida, Rpl29, Npc2, Osgin1,
Cd8b, Rpl32, Isyna1, Tmed7, Tuba1b, Gck, Prodh2, Slc22a18, Cyp1a2, Dlc1, Cd302, Cpn1, Acly, Polg2, Srd5a1, Cxcl12, Ebpl, Ctdsp1, Fgb, Pigr, LOC120101643, Fetub, Cpb2, Serpina3c, Mfsd2a,
Tle5, Csrp1, Lamp1, Psmc4, Rmnd5a, Ybx1, Cp, Srsf5, Cyp51, Ptpn11, Lactb2, Psmb4, Ces1c, Akr7a3, Gstt3, Tubb5, Dnajc3, Gnpnat1, Gjb1, Id2, Dnase1l3, Atp5mc1, Anapc11, Ppa1, C3,
Ahcy, Mtarc2, RT1-Da, Cyp2f4, Ndufs2, Nlgn2, Tmed10, Eef1g, Serpina10, Hspb3, Pabir1, Apoa5, Arap1, Tsku, Fbxw5, Abcb11, RGD1565157, Slc22a1, Ninj1, Tubb4b, Map2k5, Cmtr1, Hsd17b6, Serpina3m, Gda,
Gstm1, Gsta3, Napa, Psmg1, Aldh6a1, Sae1, Insyn1, Ybx3, Cdkn1a, Psmc2, Alcam, Prph, Cyp2c6, Cfi, Tmem97, Mtor, Nit2, C4bpa, Sigmar1, Dhtkd1, Tars1, Acta2, Xpo7, Glul, Itih3, Vkorc1,
Cd36, Atp5f1c, Hspa5, Snrnp25, Vmp1, Cyp3a23-3a1, Nsun2, Tcp1, Serping1, Tsc22d1, Mvd, Maob, Rnase4, Nit1, Irak1, Tpt1, Serp1, Msmo1, Psma5, Smad5, Fmo3, Upb1, Nqo1, Ldha, Rps15,
Lcat, Rps8, Fam120a, Prdx1, Rpl39, Fasn, Avpr1a, Insig2, Tmem150a, Ak2, Idi1, Nsdhl, Ccdc47, Kat2b, Comt, Pxmp2, Eif4g2, Cacybp, Esd, Cavin3, Orm1, Cyp2c11, Urah, Eef1b2, Cth,
Nudt4, Dapk1, Lgals8, Ftcd, Gsr, Cyp2c22, Fdft1, Ei24, Ppp1r3c, Cyp3a18, Spp2, Dek, Ltap1, Smpd1, Sar1b, Apcs, Os9, Eif5, Hrg, Coa5, Tacr1, Tgoln2, Pmvk, RGD1561181, Fbxo7
